Set: PWWP2B
Species: Homo sapiens
Database: Harmonizome dataset CM4AI KOLF21J CRISPRi Gene Perturbation Atlas
Description: PWWP domain containing 2B.  (NCBI Entrez Gene Database, 170394)
Set type: gene perturbation
Association: gene-gene perturbation associations by differential expression of gene A following perturbation of gene B
Measurement: gene expression by RNA-seq

Increased expression (251):
ASB14, SLITRK1, OCSTAMP, PRSS38, NR0B1, C1orf146, C1orf141, FCMR, ISL1, TBX10, PTPRH, TRAF3IP3, COX6A2, IL10RA, SLC22A7, GRIA2, TRPC7, NCF1, MYLK2, DES, EXOC1L, CCDC9B, DRC7, IL23R, LILRA6,
BMX, ZCCHC12, MYO1G, SNX12, OR52H1, ARHGAP30, UCP3, IGFL3, SLC35G6, GJB5, ZNF662, WT1, PGAM4, UPB1, FABP1, AZGP1, CX3CL1, SIGLEC5, TAS2R8, RTP3, KCNU1, MYL4, HMX3, LUZP4, CPLX4,
PRDM12, TAS2R13, B3GNT6, SOX18, CPSF3, TMEM71, POSTN, CA6, MYOM3, CARTPT, C9orf152, C19orf67, MAGEB16, SPATA31F1, ACER1, KIR2DL1, MLN, C1QTNF9B, IFIT1B, FOXC1, CATSPERH, DOK7, ZNF705D, PNLIPRP1, CLDN14,
ST6GALNAC1, PNMA6F, TBC1D3I, TMA7B, LY6L, ODAPH, TBXT, GIPC3, OTOF, OR10H1, GATA6, UGT2A1, PCDHA3, PCDHA2, FOXL1, GPR75, TMEM212, CST11, LY86, SELPLG, USP26, OAS2, SLC25A17, CLDN5, GDF7,
OR10AG1, C7, S100B, ARMS2, SPDYC, SLCO4A1, AWAT1, WNT11, IMPDH2, FITM1, SLC36A3, A3GALT2, ENDOV, LRRC43, DPT, C18orf63, GP5, CERS3, SPATA31E1, ALAS2, GBA3, SLITRK2, SLC7A4, PRRX1, EXOSC9,
DMBT1, SLFN12L, SPRN, CYBB, ESAM, WFDC8, SLC6A12, MAB21L2, PHGR1, POU4F1, KCNA1, CASQ1, ADAM18, SLC18A1, SRD5A2, PDK4, CCDC170, DCT, PSG3, DRD2, COX7B2, ISLR, MYADM, ZNF80, B4GALNT2,
VAV1, TAGAP, NOBOX, CRTAM, TUBAL3, APOL4, MAGEC3, C5orf46, KRTAP4-9, PITX2, GRAPL, GREM1, PADI1, BANF2, GALP, NLRP5, LRRC74B, MT1A, TLDC2, RHAG, IRX5, KIAA1755, FGF10, AIFM3, GCOM1,
EXD1, LDHC, SOX2, BRF1, GLP1R, PI4KA, CYFIP1, PTPRR, SEMG1, MCPH1, C11orf42, RSPH4A, TP53I11, TMEM179B, FBLIM1, CALB1, PRKCQ, DMBX1, STRN4, RHEB, PBX2, PRPF39, VPS25, SLC33A1, ZNF587B,
FYN, NDP, CRIP1, ZNF594, SMAD6, GRIPAP1, TM2D2, ATP6V0E2, NOP58, KCNC2, CD22, SP140, RCOR2, AP3D1, GPX2, NAGLU, RNF213, PABPC5, BNIPL, CENPS, ASIP, GPD2, DRC2, DPY30, FOXA3,
RTN4IP1, GLIS2, CCT6A, RBP7, SMIM24, QRFPR, SMOX, ZNHIT3, PLPPR1, MNS1, SLC35A2, UHMK1, ATF4, PHF1, MINK1, BAALC, MRPS22, CLMP, SRSF7, PARP6, SLC26A4, FAM199X, MAFF, NLRP2, ZNF365,
TERB1

Decreased expression (121):
TMEM82, CLIC5, HOGA1, MMP19, ARG1, ZNF862, SULT2A1, PCDHGA7, SLCO1B1, DXO, DHX9, HAMP, TNS4, APOL6, PUM1, MMP3, DIMT1, DYRK3, GAD2, GYS2, ADAT3, CPZ, CCDC38, PMF1, PTGFR,
ZNF784, GPN2, TPD52L1, PTCHD1, LAMP3, GPRC6A, TMEM126B, TEX29, PSPN, NOTCH2NLA, CXCL16, ZBTB16, PCDHB4, KLK15, TEX12, C1orf52, EPHA10, MROH5, SLC35F6, HCN2, NSA2, SREBF1, LRRTM4, DTNA, DLGAP4,
PAFAH1B3, ZNF414, TMEM278, ABCB6, ZNF613, COL6A1, SPSB4, BCL7A, FIGNL2, WDR46, CHMP5, TNFAIP3, XRCC3, CMPK2, CD38, TMEM18, HPN, GTF2I, GABRQ, USP36, LOC124903233, TRIM73, IRF2, SLC18A2, KCNJ6,
TUT7, MAGEH1, SIAH1, TEX30, TENT4A, KCNK15, SLX4, MOB3C, TBX6, ALAD, AGPAT5, ZDHHC13, TRAF3, ENC1, KCNK6, NUDT17, CEP78, SPC25, MARK1, RASD1, TNFSF13, DPPA5, QPRT, DUSP3, CD81,
SLC43A3, JMY, POGZ, HAUS2, LNPK, COL5A3, ECHDC2, CCDC180, CHRM3, KCNN1, TOB2, AFF2, BET1L, ANKRD39, ZPLD1, EEF1AKMT3, TAF4B, TENT5A, HCN3, EIF3L, SPDYE3
